etilefrine-2930
Homo sapiens, Harmonizome dataset CMAP Signatures of Differentially Expressed Genes for Small Molecules

Set type: small molecule perturbation
Association: gene-small molecule associations by differential expression of gene following small molecule perturbation
Measurement: gene expression by microarray

Increased expression (100):
- HBP1 (HMG-box transcription factor 1)
- RTEL1 (regulator of telomere elongation helicase 1)
- E2F1 (E2F transcription factor 1)
- MUC3A (mucin 3A, cell surface associated)
- NR4A2 (nuclear receptor subfamily 4 group A member 2)
- ID3 (inhibitor of DNA binding 3)
- LILRB3 (leukocyte immunoglobulin like receptor B3)
- CLCN7 (Cl-/H+ antiporter 7)
- TMEM158 (transmembrane protein 158)
- SLC25A23 (solute carrier family 25 member 23)
- TKTL1 (transketolase like 1)
- RASAL2 (RAS protein activator like 2)
- TBCD (tubulin folding cofactor D)
- FADS3 (fatty acid desaturase 3)
- UGT8 (UDP glycosyltransferase 8)
- ABL2 (ABL proto-oncogene 2, non-receptor tyrosine kinase)
- CREM (cAMP responsive element modulator)
- CD86 (CD86 molecule)
- DPEP2 (dipeptidase 2)
- CTNNA1 (catenin alpha 1)
- GNRH1 (gonadotropin releasing hormone 1)
- SP140 (SP140 nuclear body protein)
- SHOX2 (SHOX homeobox 2)
- ZZEF1 (zinc finger ZZ-type and EF-hand domain containing 1)
- TRIM62 (tripartite motif containing 62)
- PDE4D (phosphodiesterase 4D)
- FLJ42627 (uncharacterized LOC645644)
- IL1B (interleukin 1 beta)
- CEBPD (CCAAT enhancer binding protein delta)
- LLPH (LLP homolog, long-term synaptic facilitation factor)
- LPP (LIM domain containing preferred translocation partner in lipoma)
- DNAH17 (dynein axonemal heavy chain 17)
- CDCP1 (CUB domain containing protein 1)
- AREG (amphiregulin)
- TGFB1 (transforming growth factor beta 1)
- PPP1R16B (protein phosphatase 1 regulatory subunit 16B)
- CAMK2B (calcium/calmodulin dependent protein kinase II beta)
- CPA4 (carboxypeptidase A4)
- TAPBP (TAP binding protein)
- EPHB3 (EPH receptor B3)
- MET (MET proto-oncogene, receptor tyrosine kinase)
- THBS1 (thrombospondin 1)
- DOCK4 (dedicator of cytokinesis 4)
- NR4A3 (nuclear receptor subfamily 4 group A member 3)
- NDE1 (nudE neurodevelopment protein 1)
- SPINT1 (serine peptidase inhibitor, Kunitz type 1)
- CXCL13 (C-X-C motif chemokine ligand 13)
- OLR1 (oxidized low density lipoprotein receptor 1)
- ZNF862 (zinc finger protein 862)
- KLHL22 (kelch like family member 22)
- DCSTAMP (dendrocyte expressed seven transmembrane protein)
- MLXIP (MLX interacting protein)
- IQSEC1 (IQ motif and Sec7 domain ArfGEF 1)
- NFKBIB (NFKB inhibitor beta)
- CYP2C9 (cytochrome P450 family 2 subfamily C member 9)
- ALOX12 (arachidonate 12-lipoxygenase, 12S type)
- LAMB3 (laminin subunit beta 3)
- APPBP2 (amyloid beta precursor protein binding protein 2)
- MICAL2 (microtubule associated monooxygenase, calponin and LIM domain containing 2)
- CDC42BPA (CDC42 binding protein kinase alpha)
- SIGLEC7 (sialic acid binding Ig like lectin 7)
- ADTRP (androgen dependent TFPI regulating protein)
- IGFBP6 (insulin like growth factor binding protein 6)
- ANK3 (ankyrin 3)
- FTH1 (ferritin heavy chain 1)
- NF2 (NF2, moesin-ezrin-radixin like (MERLIN) tumor suppressor)
- REC8 (REC8 meiotic cohesin complex component)
- RUBCNL (rubicon like autophagy enhancer)
- ACTN2 (actinin alpha 2)
- NPTXR (neuronal pentraxin receptor)
- LAIR2 (leukocyte associated immunoglobulin like receptor 2)
- CENPO (centromere protein O)
- MAP4 (microtubule associated protein 4)
- SDC2 (syndecan 2)
- CATSPERZ (catsper channel auxiliary subunit zeta)
- LHPP (phospholysine phosphohistidine inorganic pyrophosphate phosphatase)
- DRD2 (dopamine receptor D2)
- GRIP2 (glutamate receptor interacting protein 2)
- AXL (AXL receptor tyrosine kinase)
- PMCHL1 (pro-melanin concentrating hormone like 1 (pseudogene))
- BIN1 (bridging integrator 1)
- FARP2 (FERM, ARH/RhoGEF and pleckstrin domain protein 2)
- DNAAF11 (dynein axonemal assembly factor 11)
- FRZB (frizzled related protein)
- IL24 (interleukin 24)
- ABCG1 (ATP binding cassette subfamily G member 1)
- PLA2G7 (phospholipase A2 group VII)
- MAFB (MAF bZIP transcription factor B)
- MPDZ (multiple PDZ domain crumbs cell polarity complex component)
- ELP1 (elongator acetyltransferase complex subunit 1)
- USP46 (ubiquitin specific peptidase 46)
- FCAR (Fc alpha receptor)
- NIPAL2 (NIPA like domain containing 2)
- CDKN2A (cyclin dependent kinase inhibitor 2A)
- SH2D2A (SH2 domain containing 2A)
- ANGPTL2 (angiopoietin like 2)
- ZBTB1 (zinc finger and BTB domain containing 1)
- KYNU (kynureninase)
- BMP6 (bone morphogenetic protein 6)
- MAP4K1 (mitogen-activated protein kinase kinase kinase kinase 1)

Decreased expression (100):
- STEAP3 (STEAP3 metalloreductase)
- SPIDR (scaffold protein involved in DNA repair)
- RAD54L2 (RAD54 like 2)
- ZBTB48 (zinc finger and BTB domain containing 48)
- STX1A (syntaxin 1A)
- HNRNPA3P1 (heterogeneous nuclear ribonucleoprotein A3 pseudogene 1)
- SUV39H2 (SUV39H2 histone lysine methyltransferase)
- ADAMTS1 (ADAM metallopeptidase with thrombospondin type 1 motif 1)
- ZNF155 (zinc finger protein 155)
- PYGB (glycogen phosphorylase B)
- DHX57 (DExH-box helicase 57)
- SREK1IP1 (SREK1 interacting protein 1)
- HOPX (HOP homeobox)
- MYH15 (myosin heavy chain 15)
- ATP8B2 (ATPase phospholipid transporting 8B2)
- HSPBP1 (HSPA (Hsp70) binding protein 1)
- RHBDF1 (rhomboid 5 homolog 1)
- EPHX1 (epoxide hydrolase 1)
- PADI2 (peptidyl arginine deiminase 2)
- SSBP3 (single stranded DNA binding protein 3)
- TNFRSF10D (TNF receptor superfamily member 10d)
- KPNA5 (karyopherin subunit alpha 5)
- COQ6 (coenzyme Q6, monooxygenase)
- COL15A1 (collagen type XV alpha 1 chain)
- SGTA (small glutamine rich tetratricopeptide repeat co-chaperone alpha)
- DNAJC3 (DnaJ heat shock protein family (Hsp40) member C3)
- ZKSCAN8 (zinc finger with KRAB and SCAN domains 8)
- ADAM15 (ADAM metallopeptidase domain 15)
- IFIT1 (interferon induced protein with tetratricopeptide repeats 1)
- SYNC (syncoilin, intermediate filament protein)
- ZNF428 (zinc finger protein 428)
- ZSCAN16 (zinc finger and SCAN domain containing 16)
- DCAF17 (DDB1 and CUL4 associated factor 17)
- GNL3LP1 (G protein nucleolar 3 like pseudogene 1)
- GTF2I (general transcription factor IIi)
- TM7SF2 (transmembrane 7 superfamily member 2)
- MPI (mannose phosphate isomerase)
- DEPTOR (DEP domain containing MTOR interacting protein)
- PPM1E (protein phosphatase, Mg2+/Mn2+ dependent 1E)
- TGFBRAP1 (transforming growth factor beta receptor associated protein 1)
- ALS2CL (ALS2 C-terminal like)
- DDX43 (DEAD-box helicase 43)
- HIVEP3 (HIVEP zinc finger 3)
- INPP4B (inositol polyphosphate-4-phosphatase type II B)
- MED9 (mediator complex subunit 9)
- CDKL3 (cyclin dependent kinase like 3)
- MAP3K8 (mitogen-activated protein kinase kinase kinase 8)
- CHAC1 (ChaC glutathione specific gamma-glutamylcyclotransferase 1)
- PDLIM2 (PDZ and LIM domain 2)
- METTL16 (methyltransferase 16, RNA N6-adenosine)
- KCNK5 (potassium two pore domain channel subfamily K member 5)
- KCNA3 (potassium voltage-gated channel subfamily A member 3)
- FKBP5 (FKBP prolyl isomerase 5)
- PKIG (cAMP-dependent protein kinase inhibitor gamma)
- HDAC9 (histone deacetylase 9)
- RAB13 (RAB13, member RAS oncogene family)
- PSTPIP2 (proline-serine-threonine phosphatase interacting protein 2)
- DPY19L2P2 (DPY19L2 pseudogene 2)
- RRS1 (regulator of ribosome synthesis 1)
- STARD3 (StAR related lipid transfer domain containing 3)
- NRGN (neurogranin)
- MDM4 (MDM4 regulator of p53)
- NSD1 (nuclear receptor binding SET domain protein 1)
- FBXL6 (F-box and leucine rich repeat protein 6)
- RAC3 (Rac family small GTPase 3)
- IMPDH1 (inosine monophosphate dehydrogenase 1)
- THAP10 (THAP domain containing 10)
- POMZP3 (POM121 and ZP3 fusion)
- SHARPIN (SHANK associated RH domain interactor)
- SLC25A22 (solute carrier family 25 member 22)
- INF2 (inverted formin 2)
- BRAF (B-Raf proto-oncogene, serine/threonine kinase)
- MATK (megakaryocyte-associated tyrosine kinase)
- ZNF529 (zinc finger protein 529)
- CPTP (ceramide-1-phosphate transfer protein)
- DENND2D (DENN domain containing 2D)
- ST8SIA4 (ST8 alpha-N-acetyl-neuraminide alpha-2,8-sialyltransferase 4)
- GPR27 (G protein-coupled receptor 27)
- AMIGO2 (adhesion molecule with Ig like domain 2)
- CCL2 (C-C motif chemokine ligand 2)
- FLT3 (fms related receptor tyrosine kinase 3)
- CCDC186 (coiled-coil domain containing 186)
- MEST (mesoderm specific transcript)
- CHMP6 (charged multivesicular body protein 6)
- CD180 (CD180 molecule)
- NOL10 (nucleolar protein 10)
- CLCN5 (Cl-/H+ antiporter 5)
- RNF122 (ring finger protein 122)
- METTL25B (methyltransferase like 25B)
- KCTD15 (potassium channel tetramerization domain containing 15)
- PRR14L (proline rich 14 like)
- C11orf21 (chromosome 11 open reading frame 21)
- SYCP2 (synaptonemal complex protein 2)
- MOGS (mannosyl-oligosaccharide glucosidase)
- ITPKC (inositol-trisphosphate 3-kinase C)
- GDAP1 (ganglioside induced differentiation associated protein 1)
- PPFIA4 (PPFI scaffold protein A4)
- CD37 (CD37 molecule)
- ARRB1 (arrestin beta 1)
- MINDY3 (MINDY lysine 48 deubiquitinase 3)
